Organism: Homo sapiens
Source: Enrichr library RummaGEO DrugPerturbations 2025
Set type: genes differentially expressed after treatment with a drug or compound
Resource: https://rummageo.com/

Down-regulated or lower (592):
ABCA4, ABCC1, ABCC4, ABCD3, ABCG8, ACOT2, ACSL4, ADAT2, ADGRG6, ADGRL1, ADM2, ADORA2A, AFF3, AFG1L, AGK, AJAP1, AK6, ALDH18A1, ALDH2, ANGEL1, ANKRD11, AP5S1, APEX1, ARHGAP17, ARHGAP29,
ARHGEF17, ARID1B, ARL6, ARPP21, ASB7, ASXL2, ATAD3C, ATG2B, ATP1A3, ATXN2, ATXN7, ATXN7L3B, B3GALT5, BACH2, BAHD1, BBX, BCAM, BCCIP, BCHE, BCL9, BDH2, BEND5, BRIX1, BTBD19, BTF3L4,
BTN3A3, C15orf61, C16orf89, C1QBP, C21orf91, C3orf70, C4orf33, C4orf36, CAAP1, CADPS, CADPS2, CAMK1D, CAMK2N1, CBX6, CCDC158, CCDC170, CCDC9B, CCHCR1, CCNL1, CCNT2, CD1B, CD1E, CD300LG, CD33, CD48,
CD99, CDH2, CDK6, CDRT4, CEP128, CEP170, CEP70, CFAP20, CFAP418, CFAP54, CHCHD3, CHCHD6, CHD1, CHD9, CHEK2, CHRDL1, CIAO2B, CITED2, CLEC16A, CLNS1A, CMIP, CNOT6L, CNTNAP5, COA1, COLQ,
COMMD3-BMI1, COPRS, COPS7A, COX18, CREM, CRLF3, CTPS1, CTSC, CTXND1, CUX1, CXCR4, CYSLTR2, CYSTM1, DAB2, DARS1, DARS2, DBN1, DCAF5, DCUN1D2, DCUN1D4, DDIAS, DDX50, DGKE, DHX33, DIS3L,
DNAH12, DNAJC1, DNTT, DOCK8, DOCK9, DPF2, DPM1, DPM2, DUSP6, DUT, E2F6, ECT2, EEF1A1, EEF1AKMT2, EIF2A, EIF2D, EIF3L, EIF4A1, EIF4A2, EMC3, EME2, ERGIC1, ERH, ERLIN1, EVI2A,
F3, FABP5, FADD, FAF1, FAM117A, FAM184A, FAM216A, FAM220A, FAM78A, FAR2, FBN1, FBRSL1, FBXL20, FBXL4, FHDC1, FNBP1, FNBP4, FOXH1, FRAT2, FUS, FUT4, FYN, GADD45B, GADL1, GDNF,
GEMIN8, GFRA1, GGA1, GLCCI1, GLMN, GMPR2, GNA11, GNB3, GNB5, GNG4, GPAT4, GPATCH3, GPR119, GPR141, GRM6, GRSF1, GSG1L2, H2AC11, H2BC18, H3C7, H4C15, HDIP1, HEATR1, HES6, HLCS,
HNRNPDL, HSF1, HSF2BP, HSPA1B, IARS1, IBTK, IFI27L2, IFNGR1, IFRD1, IFT56, IGF2R, IGFBP2, IGFBP5, IGFBP7, IMMP1L, INTS12, IPO11, IPO5, IRF2BP2, IRF2BPL, IRX3, ITGA4, ITGA6, ITPR2, JMJD7-PLA2G4B,
JUN, KANSL2, KATNBL1, KBTBD2, KCNAB1, KCTD1, KCTD5, KDELR2, KDM3B, KIAA1143, KIAA1191, KIF18B, KIF21B, KLHL36, KXD1, KYNU, LAMTOR2, LARS2, LEF1, LIG4, LIMK2, LIN9, LLGL1, LMBRD1, LPP,
LRFN4, LRPPRC, LRRC40, LRRC70, LSM6, LTAP1, LTN1, LZTFL1, MAFF, MAML2, MAP3K11, MAPK14, MAPK9, MARCKSL1, MARF1, MARK4, MARS1, MCM9, MED7, MEN1, MEST, METAP1, METTL1, METTL17, MEX3C,
MOB2, MRPL13, MRPL24, MS4A7, MTCH1, MTMR2, MTOR, MTRF1, MX2, MYB, MYC, MYL12B, MYO10, MYO1B, MYO9A, MYOM3, N4BP2L1, NAA25, NAIP, NAP1L1, NBPF8, NDST3, NDUFAF4, NDUFB3, NECAP2,
NEIL3, NEU3, NFRKB, NFYA, NGDN, NID2, NKTR, NKX6-2, NLE1, NLGN4X, NLRP4, NOL11, NOLC1, NOX5, NPAS2, NPIPA8, NPIPB7, NPM1, NPRL3, NR4A1, NR5A2, NUDCD1, NUDT21, NUP107, NUS1,
OAZ1, OR4E1, ORC6, OSBPL5, OSGEPL1, OXSR1, PABPC4L, PACC1, PAQR7, PCDHB11, PCDHB14, PCGF5, PCNX1, PCNX2, PCNX4, PCSK5, PDCD6, PDE7A, PDE9A, PELI2, PEX5L, PHC2, PHF24, PHGDH, PI4KA,
PIAS2, PIEZO2, PIGL, PIK3R6, PILRB, PIM3, PIP5K1C, PITPNB, PITPNM2, PIWIL2, PLCD1, PLEKHG1, PLXNA4, POLR1H, POLR2K, POLR3E, POMC, POU2F3, PPIAL4H, PPP4C, PPWD1, PRDM4, PREB, PRELID3A, PRKAR2A,
PRKCH, PRKDC, PRMT3, PRNP, PROCR, PRPF39, PRR27, PRRC1, PSAT1, PSMA6, PTBP2, PTCD3, PTPN20, PTPN3, PTPRA, PXYLP1, PYCR2, RAB28, RAB33A, RAB3GAP1, RAB40C, RAB43, RABGGTB, RACK1, RAD51D,
RAG2, RANBP6, RAP1GDS1, RB1, RBFOX1, RBFOX2, RBM17, RBM3, RERE, RFX7, RGCC, RGS17, RHOU, RHPN1, RIC8B, RIMBP3B, RMP24, RNASE3, RNF138, RNF169, RNF44, RPAIN, RPIA, RPL10A, RPL12,
RPL13A, RPL14, RPL15, RPL17-C18orf32, RPL19, RPL21, RPL22, RPL23, RPL23A, RPL26, RPL3, RPL32, RPL37A, RPL39, RPL4, RPL5, RPL7A, RPS15A, RPS16, RPS21, RPS23, RPS29, RPS3A, RPS6, RPS6KA6,
RPS7, RRN3, RSL24D1, RTL6, RTN4, RTRAF, RUMY3, SCARF1, SCG2, SCGB2B2, SDCBP2, SDHAF3, SECISBP2, SFSWAP, SH2D1A, SIGLEC12, SIGMAR1, SKP1, SLC18A2, SLC19A1, SLC22A16, SLC23A1, SLC25A21, SLC25A28, SLC25A36,
SLC26A1, SLC38A9, SLC39A14, SLC43A3, SLC44A5, SLC49A3, SLC6A20, SLC7A1, SLC7A5, SMAD9, SMCHD1, SMIM22, SMIM30, SMPD4, SNTB1, SNX30, SOAT1, SPPL2B, SSNA1, STK36, STX10, STX2, SUPT5H, TAB1, TAF15,
TAF1D, TANC1, TARBP1, TAS2R14, TATDN3, TBC1D9, TBCA, TCERG1, TECPR1, TET3, TFDP2, TFG, TGFB1, THAP11, THOC2, THOC7, THSD7B, TIMP2, TLE3, TM2D1, TMED7, TMEM123, TMEM131L, TMEM143, TMEM14C,
TMEM209, TMEM212, TMEM39A, TMEM43, TMEM52B, TNFAIP2, TOMM20, TP63, TRAF3, TRAPPC9, TRIL, TRIT1, TRMT10C, TRNT1, TSG101, TTC14, UACA, UBQLN1, UGGT2, UHRF1, UQCC6, UTP6, VAPA, VAV2, VHL,
VIPR2, VPS11, VPS18, VPS54, VSIG10, VSIG10L2, WASF1, WDR11, WDR81, WIPI1, XKR5, XPOT, ZBTB22, ZBTB5, ZC4H2, ZCCHC7, ZDHHC17, ZKSCAN8, ZNF224, ZNF28, ZNF286A, ZNF34, ZNF345, ZNF493, ZNF514,
ZNF528, ZNF571, ZNF586, ZNF649, ZNF655, ZNF711, ZNF714, ZNF716, ZNF778, ZNF780B, ZNF785, ZNF84, ZNG1B, ZNHIT6, ZSCAN26, ZW10, ZXDC

Gene list: GSE218060 2 V 6 DECITABINE HUMAN
Study: GSE218060
